ULK-101_SW 1088
Homo sapiens, Harmonizome dataset Tahoe Therapeutics Tahoe 100M Perturbation Atlas

ULK-101 perturbation in SW 1088 cell line (Tahoe Therapeutics)

Set type: drug perturbation
Association: gene-drug perturbation associations by differential expression of gene following drug perturbation
Measurement: gene expression by RNA-seq

Increased expression (100):
HSP90B1 FNDC3B HSPA5 MYH9 GBE1 FAM13A B2M CALR KMT2E GAPDH CANX ZNF395 HILPDA NDRG1 EGFR NAMPT LMAN1 FNIP1 GOLGA4 P4HB MYO1E ENO1 UBE2D3 TRA2A CCNI
ERO1A RYBP PDIA3 FTH1 PABPC1 RPS8 NFAT5 MAGT1 ADM SLC2A3 BIRC3 WASF2 SBF2 SOD2 COPA PDIA4 HERPUD1 SLC41A2 EIF2AK3 HLA-A ABL2 JMJD1C TTC3 ITGA2 ESYT2
INSIG2 PDIA6 YAP1 KYNU EXT1 ACBD3 LOC112694756 RAB1A CXCL8 ATP13A3 GFPT1 RPL28 SEC24D HNRNPC RIOK3 SND1 PTGES2 ACTR2 YBX1 HIVEP2 ZSWIM6 PKM KMT2A MORF4L2 SERPINE2
ARID4B SEC24A HNRNPU COPB1 LIMS1 SP100 CLIP2 RSRC2 TMF1 XPO1 HELZ NIPBL SPDYA ZNF638 UBC TRIO PGK1 PTN ZC3H11A ARFGEF2 DSTN PRKCA CLEC1B SEC31A PTMA

Decreased expression (100):
COL6A3, TGFBI, TMSB10, GLIS3, SPARC, VCL, MT2A, CALD1, FN1, SMAD3, SRPK2, COL6A2, HLA-B, FSCN1, LOXL2, CDK6, NRP1, HMGA2, PSD3, PHLDA1, GARS1, DCBLD2, TAGLN2, COL1A2, AHR,
ZEB2, MT1X, MBD5, RASAL2, TMSB4X, RBM25, GLS2, ZNF644, AOPEP, PPP6R3, COL7A1, FAM20C, EFNA5, NCOR1, OGA, ANKRD12, HIVEP3, RPS3, DENND4A, RBMS1, ANTXR2, MAPK8, HPCAL1, SEMA5A, SEMA3A,
FAT1, KMT2C, TFPI, C1D, NKTR, PXMP2, COL1A1, TNNC1, IGF2BP3, PTPN1, AHNAK, RRBP1, PCM1, COL5A2, OSMR, BRAF, GCC2, TRIM9, FBXW11, STC1, LUC7L, FKBP10, ANKRD36C, GRIK5, PALLD,
STK17A, ZNF133, HIPK2, RSU1, SYNPO, MRTFA, NPC1, VPS37A, UBE3A, SAMD4A, EIF5B, CTNNAL1, HYCC1, UFM1, ZHX3, SLC4A7, ITPR2, DIAPH3, NRXN3, MMP14, RAI14, SERPINE1, ARID1B, SUB1, SERF2
